Organism: Homo sapiens
Source: Harmonizome dataset DeepCoverMOA Drug Mechanisms of Action
Set type: drug perturbation
Association: gene-small molecule associations by differential expression of gene following small molecule perturbation
Measurement: protein expression by mass spectrometry

High expression (99):
NR1D2 ZNF805 EIF3C SLC25A33 PECR WDR24 BAHCC1 LRP10 SMO BICRA TMSB10 ZNF771 CEP89 PPARD FGB DBNL SPTA1 WASF3 CLTA ZSCAN26 TBC1D12 H2BC26 EED MYZAP HIPK1
SBF1 HBA1 SAXO6 FBXO17 ZGRF1 TM7SF3 CREG1 ZNF839 APOB ARFGEF3 TIMM10B PNKD THAP9 ZNF205 PTPN18 BTBD3 CELSR2 ALG10B UNC80 SVBP DERPC STING1 EPHB3 NRIP1 TNS2
RBMXL2 GVINP1 CHM TMEM222 MAP2 HIVEP3 BLTP2 RCE1 TMEM63A GON7 BARD1 ARHGEF28 USP27X TMUB1 ATXN1L APOE CUX1 ATM ARMC7 RAB27B SPEG SLC39A7 ZNF608 LDLRAP1 PCSK5
FAM8A1 DDN KLHL20 OBSL1 ZNF469 ANTXR1 MAP1A DDIT4 LRRC28 HSP90AB4P ZC3HAV1L CMC2 DYNC2LI1 ALDOA ZER1 CMTM4 R3HDM4 PYM1 CCDC91 TGFB1I1 MTF1 SNX29 DAP PLEK

Low expression (98):
- CELSR3 (cadherin EGF LAG seven-pass G-type receptor 3)
- MACC1 (MET transcriptional regulator MACC1)
- QSOX2 (quiescin sulfhydryl oxidase 2)
- CCDC112 (coiled-coil domain containing 112)
- PXYLP1 (2-phosphoxylose phosphatase 1)
- SEMA3C (semaphorin 3C)
- TSNARE1 (t-SNARE domain containing 1)
- PRAME (PRAME nuclear receptor transcriptional regulator)
- SUGCT (succinyl-CoA:glutarate-CoA transferase)
- MDK (midkine)
- ANTKMT (adenine nucleotide translocase lysine methyltransferase)
- GRHL1 (grainyhead like transcription factor 1)
- GRTP1 (growth hormone regulated TBC protein 1)
- ZNF483 (zinc finger protein 483)
- ZKSCAN8 (zinc finger with KRAB and SCAN domains 8)
- TOB2 (transducer of ERBB2, 2)
- PDE9A (phosphodiesterase 9A)
- DUSP14 (dual specificity phosphatase 14)
- FARP2 (FERM, ARH/RhoGEF and pleckstrin domain protein 2)
- MRPS18C (mitochondrial ribosomal protein S18C)
- ANGPTL4 (angiopoietin like 4)
- ALG12 (ALG12 alpha-1,6-mannosyltransferase)
- FAM117B (family with sequence similarity 117 member B)
- ACTN3 (actinin alpha 3)
- KANK3 (KN motif and ankyrin repeat domains 3)
- ERCC6 (ERCC excision repair 6, chromatin remodeling factor)
- FNTA (farnesyltransferase, CAAX box, subunit alpha)
- ANKRD12 (ankyrin repeat domain 12)
- DST (dystonin)
- NAP1L1 (nucleosome assembly protein 1 like 1)
- LYRM1 (LYR motif containing 1)
- MCEE (methylmalonyl-CoA epimerase)
- ASNSD1 (asparagine synthetase domain containing 1)
- TTLL7 (tubulin tyrosine ligase like 7)
- CALU (calumenin)
- RAET1G (retinoic acid early transcript 1G)
- UNC5B (unc-5 netrin receptor B)
- IGFBP5 (insulin like growth factor binding protein 5)
- TNFRSF21 (TNF receptor superfamily member 21)
- TFCP2L1 (transcription factor CP2 like 1)
- CERS2 (ceramide synthase 2)
- GALT (galactose-1-phosphate uridylyltransferase)
- MOB3A (MOB kinase activator 3A)
- SBSN (suprabasin)
- SON (SON DNA and RNA binding protein)
- NUDT8 (nudix hydrolase 8)
- PRRC1 (proline rich coiled-coil 1)
- CDS2 (CDP-diacylglycerol synthase 2)
- TRIM23 (tripartite motif containing 23)
- UBE2D3 (ubiquitin conjugating enzyme E2 D3)
- MICOS10 (mitochondrial contact site and cristae organizing system subunit 10)
- BLOC1S6 (biogenesis of lysosomal organelles complex 1 subunit 6)
- RNF139 (ring finger protein 139)
- LAMP2 (lysosome associated membrane protein 2)
- FAM86B2 (family with sequence similarity 86 member B2)
- PDE7A (phosphodiesterase 7A)
- MKRN1 (makorin ring finger protein 1)
- ARL6IP1 (ARL6 interacting reticulophagy regulator 1)
- ZNF302 (zinc finger protein 302)
- SPATA2 (spermatogenesis associated 2)
- MEX3A (mex-3 RNA binding family member A)
- PLSCR3 (phospholipid scramblase 3)
- ADGRV1 (adhesion G protein-coupled receptor V1)
- ADGRG1 (adhesion G protein-coupled receptor G1)
- UBE2R2 (ubiquitin conjugating enzyme E2 R2)
- ZNF219 (zinc finger protein 219)
- RAB3B (RAB3B, member RAS oncogene family)
- EGR1 (early growth response 1)
- CILP2 (cartilage intermediate layer protein 2)
- GUCD1 (guanylyl cyclase domain containing 1)
- MID2 (midline 2)
- CERS6 (ceramide synthase 6)
- ICMT (isoprenylcysteine carboxyl methyltransferase)
- KATNIP (katanin interacting protein)
- HNRNPK (heterogeneous nuclear ribonucleoprotein K)
- NDRG2 (NDRG family member 2)
- SFXN4 (sideroflexin 4)
- PPARG (peroxisome proliferator activated receptor gamma)
- TRAPPC10 (trafficking protein particle complex subunit 10)
- BCL6 (BCL6 transcription repressor)
- SDC1 (syndecan 1)
- NFIA (nuclear factor I A)
- CCDC9B (coiled-coil domain containing 9B)
- RPP14 (ribonuclease P/MRP subunit p14)
- ZDHHC3 (zDHHC palmitoyltransferase 3)
- FBLL1 (fibrillarin like rRNA 2'-O-methyltransferase 1)
- NAPB (NSF attachment protein beta)
- ZSCAN32 (zinc finger and SCAN domain containing 32)
- RNFT2 (ring finger protein, transmembrane 2)
- EOGT (EGF domain specific O-linked N-acetylglucosamine transferase)
- AMD1 (adenosylmethionine decarboxylase 1)
- RAB22A (RAB22A, member RAS oncogene family)
- DNAH5 (dynein axonemal heavy chain 5)
- DENND4B (DENN domain containing 4B)
- BRCC3 (BRCA1/BRCA2-containing complex subunit 3)
- DFFB (DNA fragmentation factor subunit beta)
- ARF3 (ARF GTPase 3)
- LAMP1 (lysosome associated membrane protein 1)

Gene set: Ziprasidone
A piperazine compound having 1,2-benzothiazol-3-yl- and 2-(6-chloro-1,3-dihydro-2-oxindol-5-yl)ethyl substituents attached to the nitrogen atoms. (Chemical Entities of Biological Interest Ontology, CHEBI_10119)
Link: https://pubchem.ncbi.nlm.nih.gov/compound/60854
